# ERP44

Organism: Homo sapiens
Source: CM4AI KOLF21J CRISPRi Gene Perturbation Atlas, Harmonizome

Up-regulated genes (269):
ACSL5 ADAMTSL1 ADRA2A ADRB3 AK8 ALG6 ALKBH5 ANKRD16 ANKRD62 APBA1 APOA5 AQP6 ARFGEF3 ARGFX ASIC3 ATOH1 AXDND1 B4GALT4 BFSP2 BHLHA15 BIRC3 BMX BTNL9 C11orf86 C17orf114
C19orf67 C2orf78 CABP1 CACNG1 CALHM4 CALHM5 CAPN9 CARD6 CASKIN1 CATIP CATSPERZ CCDC198 CCNB1 CCNH CCPG1 CCT6A CD27 CD8B CDH5 CFAP107 CFAP276 CFAP74 CFD CIROZ CISH
CLCN1 CLEC14A CNTN4 COL17A1 COL21A1 COL22A1 COMMD1 COX5A CPA2 CPSF4L CRIP1 CSH2 CTSO CTXND1 CXCR4 DDX4 DEFB131B DENND6A DHRS9 DLX4 DNAH5 DNAI4 DPRX DRD2 DSG1
DUXB EBF4 EFL1 EGFLAM ELF5 EMILIN1 ERAS ETNPPL F2RL3 F5 FAM131C FAM24B FKBP1C FLACC1 GAB1 GARIN2 GCSAM GLRA3 GNPDA2 GP1BB GPR26 GPR37L1 GPRASP3 GSTCD GSTT2
GUCY2D GYPB H4C15 HAS3 HDAC8 HES4 HLA-DMB HNF1B HNF4A HSD3B2 ICAM4 IFIT2 INHA INSRR IRX4 KHDC1L KIF12 KIF5B KLF9 KLLN LAMA1 LEP LHFPL7 LHX1 LMX1A
LOC124903233 LRRC40 LRRK2 LYST MAPK10 MARCOL MDK MDN1 MFAP5 MIDN MINAR2 MISP3 MKRN3 MMP3 MREG MS4A4E MSMP MST1R MYLK2 MYO7A MYOM3 MYOZ3 NEU4 NIPAL4 NKX6-1
NPFF NPIPB8 NRGN NRROS NT5C1B NT5DC4 NUTM2D NXPE1 OPRK1 OR13A1 OR1I1 OTOS OVOL3 OXER1 PABPC5 PAPOLB PARP15 PCDH8 PCDHGA7 PDE7A PGA3 PHF24 PKD2 PKDREJ PLA2G12A
PLAU PLCD4 PNMA6E POLR3A POMT1 PRDM10 PRDM6 PRODH PSMA8 PTGFR PTK6 RAD51AP2 RALGDS RAPGEFL1 RBP3 REELD1 RERGL RESP18 RGMB RNF113B RNF17 RNF227 ROBO3 ROCK2 RSPH10B2
RTBDN RTN4RL1 RUFY4 SEMA6A SERPINA12 SERPINB3 SERPINE1 SFRP5 SH3TC2 SHBG SHOX2 SLC17A8 SLC22A4 SLC2A6 SLC43A3 SLC4A1 SLC4A9 SLCO1A2 SLCO1B3 SMPDL3A SNX14 SP7 SPAAR SPATA46 SULT1C2
SYCP2 TAL1 TAS2R19 TBC1D9B TBX20 TEX29 TEX48 TGM3 THTPA TMC3 TMEM121 TMEM156 TMEM26 TMEM86B TMIGD3 TMPRSS15 TMPRSS6 TMX3 TNFAIP1 TNIP3 TOP1 TP53AIP1 TRIM15 TRIM52 UCMA
UCP1 UMODL1 UNC5CL UTP23 UTS2 VEGFA VEGFB VSIG10L2 VWA2 WDR41 WDR64 WNT3A ZC3H15 ZCCHC10 ZNF3 ZNF623 ZNF648 ZNF7 ZNF79
